Set: creb1 18801183 k562 lof human gpl570 gds3487
Species: Homo sapiens
Database: Enrichr library TF-LOF Expression from GEO
Study: GDS3487
Set type: genes differentially expressed after knockdown, knockout, mutation or overexpression of the named gene
Resource: http://www.ncbi.nlm.nih.gov/geo/

Up-regulated or higher (216):
MRPS10, IER5, SMOX, PLEKHB2, ENPP3, KLHL8, PDPR, STK4, LRRC8B, TMEM245, TGOLN2, AA195485, ARID5B, PHLDA1, LOC96610, DTX3L, PIGM, RBBP5, C9orf85, REL, ZKSCAN1, SYNJ2, C11orf96, KIF3B, CBL,
NBPF10, DSTYK, FMNL2, IL10RB, MIR21, IL4R, POLR2J4, COBL, MAML2, AV691872, TPM4, WDR54, PNMA8A, AA829860, AP1S2, UTP14C, LRP12, RHOB, ESRRB, SRGAP2B, LOC100506392, KIF16B, SMG1, WDFY3, CREM,
AR, NUDT3, IKBIP, BIRC6, ABL1, CREB3L2, CD44, HSPG2, TMEM181, BF115851, PMS2P1, NOL12, GGPS1, CHMP3, MAFF, FKBP14, ERI1, GTF2F1, ZBTB43, USP54, PAFAH2, PTPRB, SAMD4A, MRAP2, LDLRAP1,
ABL2, ATXN7, AHNAK, HEATR5A, PHACTR4, ETV3, PRKCE, S100A16, UTP23, DCAF10, CRK, UXS1, BG285837, TRBV27, SNAP29, SEC16A, 238299_AT, DSN1, FBXW2, DSG2, GNS, ARPP19, SLC23A2, TSPAN31, C2CD3,
KIF1B, VPS4B, VPS13B, KMT2D, PSMA3-AS1, LOC100507246, CDH12, LRRC57, COX15, TET3, PDLIM5, N21475, ZNF451, NLN, PRKCA, SERPINB9, PPP2CA, IER3, PLOD3, AK025759, T89044, ZMIZ1, COL1A2, USF3, OSMR,
KCTD20, CRYBG1, YIPF5, NDRG3, AHI1, SHCBP1, ORAI2, USP33, MIR570HG, IFNAR2, ADARB1, ACVR1B, TIMP1, ANKHD1-EIF4EBP3, LOC100505656, CASP8, GTF2H2B, AAK1, KDM2A, F2R, SAR1B, UEVLD, HEY1, ETV6, AIM2,
ILF3-DT, MARCHF3, SPTAN1, QNG1, AI344332, FN1, TRIB1, PTPRR, CCRL2, SPEN, ZNF546, CPPED1, ITGA5, UGDH, FAT1, PDGFA, VKORC1L1, AI097640, STRBP, NR3C1, IDS, ZC3H12C, LOC100507153, CUX1, AI652899,
SLC35E1, ARID1A, DDOST, RHOBTB3, SNORD89, NCOA2, ICAM1, DYNC1H1, ANTXR2, ST3GAL4, ESYT2, CAPN2, NPTN, NORAD, KLHL42, ASH1L, LRRFIP1, AK023629, HCG11, BF217471, YME1L1, TXNL4B, SNX29, UBR4, S1PR3,
CLEC2B, DENND5B, 242423_X_AT, AKAP12, RAB11FIP1, HPS3, ECM1, APPBP2, RFX2, LOC283357, PLIN3, VEPH1, CSRNP2, MAGI3, DLGAP1-AS2, IL1R1

Down-regulated or lower (103):
- AKR1C2 (aldo-keto reductase family 1 member C2)
- ANKRD46 (ankyrin repeat domain 46)
- APLP2 (amyloid beta precursor like protein 2)
- ARMC1 (armadillo repeat containing 1)
- ATP5IF1 (ATP synthase inhibitory factor subunit 1)
- BBIP1 (BBSome interacting protein 1)
- BC032019
- BECN1 (beclin 1)
- C8orf33 (chromosome 8 open reading frame 33)
- CAND1 (cullin associated and neddylation dissociated 1)
- CDK17 (cyclin dependent kinase 17)
- CNRIP1 (cannabinoid receptor interacting protein 1)
- COPS8 (COP9 signalosome subunit 8)
- CREB1 (cAMP responsive element binding protein 1)
- CREBZF (CREB/ATF bZIP transcription factor)
- CSTF3 (cleavage stimulation factor subunit 3)
- CYSTM1 (cysteine rich transmembrane module containing 1)
- DCTN5 (dynactin subunit 5)
- DDX41 (DEAD-box helicase 41)
- DTL (denticleless E3 ubiquitin protein ligase adapter)
- EFCAB14 (EF-hand calcium binding domain 14)
- EIF3A (eukaryotic translation initiation factor 3 subunit A)
- EIF4A2 (eukaryotic translation initiation factor 4A2)
- EPCAM (epithelial cell adhesion molecule)
- FBXO22 (F-box protein 22)
- FECH (ferrochelatase)
- GEMIN2 (gem nuclear organelle associated protein 2)
- GFM2 (GTP dependent ribosome recycling factor mitochondrial GFM2)
- GLIS2 (GLIS family zinc finger 2)
- GPNMB (glycoprotein nmb)
- GRHPR (glyoxylate and hydroxypyruvate reductase)
- H2AC13 (H2A clustered histone 13)
- H2BC11 (H2B clustered histone 11)
- H2BC12 (H2B clustered histone 12)
- H2BC12L (H2B clustered histone 12 like)
- H2BC4 (H2B clustered histone 4)
- H2BC6 (H2B clustered histone 6)
- H2BC7 (H2B clustered histone 7)
- H2BC9 (H2B clustered histone 9)
- HAUS1 (HAUS augmin like complex subunit 1)
- HBE1 (hemoglobin subunit epsilon 1)
- HDDC2 (HD domain containing 2)
- HEXA (hexosaminidase subunit alpha)
- HIGD1A (HIG1 hypoxia inducible domain family member 1A)
- HNRNPDL (heterogeneous nuclear ribonucleoprotein D like)
- HS2ST1 (heparan sulfate 2-O-sulfotransferase 1)
- IFT25 (intraflagellar transport 25)
- IVNS1ABP (influenza virus NS1A binding protein)
- LOC730101 (uncharacterized LOC730101)
- MACIR (macrophage immunometabolism regulator)
- MED21 (mediator complex subunit 21)
- MORF4 (mortality factor 4 (pseudogene))
- MRFAP1 (Morf4 family associated protein 1)
- MRPS9 (mitochondrial ribosomal protein S9)
- MSH2 (mutS homolog 2)
- MTO1 (mitochondrial tRNA translation optimization 1)
- MYL4 (myosin light chain 4)
- NDUFV1 (NADH:ubiquinone oxidoreductase core subunit V1)
- NIPSNAP1 (nipsnap homolog 1)
- NUDT5 (nudix hydrolase 5)
- NUP133 (nucleoporin 133)
- NUP62CL (nucleoporin 62 C-terminal like)
- PANK4 (pantothenate kinase 4 (inactive))
- PDE4DIP (phosphodiesterase 4D interacting protein)
- PFKFB2 (6-phosphofructo-2-kinase/fructose-2,6-biphosphatase 2)
- PIGB (phosphatidylinositol glycan anchor biosynthesis class B)
- PRDX3 (peroxiredoxin 3)
- PRKAR2B (protein kinase cAMP-dependent type II regulatory subunit beta)
- PTCD2 (pentatricopeptide repeat domain 2)
- RAB31 (RAB31, member RAS oncogene family)
- RAC3 (Rac family small GTPase 3)
- RCN2 (reticulocalbin 2)
- RFC3 (replication factor C subunit 3)
- RGCC (regulator of cell cycle)
- RPRD1A (regulation of nuclear pre-mRNA domain containing 1A)
- SC5D (sterol-C5-desaturase)
- SERBP1 (SERPINE1 mRNA binding protein 1)
- SKP2 (S-phase kinase associated protein 2)
- SLC25A20 (solute carrier family 25 member 20)
- SLC25A26 (solute carrier family 25 member 26)
- SLC27A6 (solute carrier family 27 member 6)
- SMARCA1 (SNF2 related chromatin remodeling ATPase 1)
- SNRK (SNF related kinase)
- SOAT1 (sterol O-acyltransferase 1)
- SP110 (SP110 nuclear body protein)
- TAF1A (TATA-box binding protein associated factor, RNA polymerase I subunit A)
- TBC1D7 (TBC1 domain family member 7)
- TMEM237 (transmembrane protein 237)
- TMEM64 (transmembrane protein 64)
- TRMT5 (tRNA methyltransferase 5)
- TXN2 (thioredoxin 2)
- UBE2D3 (ubiquitin conjugating enzyme E2 D3)
- UQCC1 (ubiquinol-cytochrome c reductase complex assembly factor 1)
- VMA21 (vacuolar ATPase assembly factor VMA21)
- VPS35 (VPS35 retromer complex component)
- WDR41 (WD repeat domain 41)
- WDR83OS (WD repeat domain 83 opposite strand)
- WEE1 (WEE1 G2 checkpoint kinase)
- WIPF1 (WAS/WASL interacting protein family member 1)
- YIF1B (Yip1 interacting factor homolog B, membrane trafficking protein)
- ZFAND6 (zinc finger AN1-type containing 6)
- ZNF367 (zinc finger protein 367)
- ZNF706 (zinc finger protein 706)
